Organism: Homo sapiens
Source: Harmonizome dataset CM4AI KOLF21J CRISPRi Gene Perturbation Atlas
Set type: gene perturbation
Association: gene-gene perturbation associations by differential expression of gene A following perturbation of gene B
Measurement: gene expression by RNA-seq

Increased expression (250):
SLC22A11, OR52A5, CABP4, HCRTR1, CXXC1, MUC6, CD160, UGT1A8, PRODH2, ZNF467, DDN, PCDHGB3, IZUMO3, PI16, CFHR1, COL20A1, SOX1, JOSD2, TNFRSF13B, ECT2, FGF21, ASB15, UCN, FAM167A, FAM180A,
SIRPB2, CLEC19A, SFTPD, GUCY2D, PTGER2, SOWAHB, NAA11, BMP2, PTGS2, LGALS2, GYS2, OR2B11, ACY3, TRPV6, PRICKLE4, OR10A3, LRRC52, ARHGAP30, TUBB8, RSPO3, GABRA4, TNFSF10, TNFSF13, FSD2, TCAF2,
SLC39A5, FAM9C, RLBP1, LOC124906892, CCN3, VSIR, ERVW-1, GIPC3, GBP6, PROP1, DUSP8, DNAAF1, KRT86, KRT80, SPRR2F, PLAAT4, CCDC198, COXFA4L2, FAM90A12, CPNE8-AS1, H2BC8, H3C3, H2AC16, DNAAF6, CBY2,
KASH5, PLAAT2, GPRASP3, FIMP1, ADRB1, CFAP45, SIM2, C10orf67, SCN10A, OR8D4, TNFRSF14, NXPE1, LCA5, CLDN9, KLHL33, ZNF436, C6orf118, GLIPR1L2, TMEM40, GC, ZNF441, TSPAN8, GATA4, BEST3, GPR83,
GPR132, PLEK2, VCX3A, LRRC3C, CD300LG, MAPK11, MKRN3, SERINC4, APOC4, RSPH10B, MUCL1, NUPR1, CCL15, MS4A7, ISL2, MYADM, TIGD3, GET4, CXCR6, RAP1GAP2, DNAJC22, KRT14, MBOAT4, LRRC46, CLIC3,
ZNF703, DYDC1, AQP8, SPATA31A1, P2RX6, PRDM9, ZFP92, GPR142, C11orf42, LAMB3, DKK1, SFTA2, ZNF835, SLC18A3, FCER1G, GOLGA8N, LRRC24, ABLIM2, ORM2, CD27, IGF2, DMRTA2, MKNK2, ZC3H12C, ART4,
AMH, NT5C1B, CTSO, F13B, CA5A, CFP, IFNK, DUOXA1, IL10RA, TPH1, TWIST1, ZNF483, RHOJ, RBP4, ZC3H11B, ASCL3, OR14A2, PSG11, PITX3, TTC36, CYP3A43, FOXG1, ZBED6, IPO7, POTEJ,
CIB4, NUTM2D, PRRX1, PFKFB1, RNASE6, FGF4, C9orf57, WDFY4, KLHL26, PTPN7, EN1, METTL21C, AKTIP, PXT1, PTPRB, GDPD5, IQCN, SPATA16, ADPRHL1, FAM120AOS, ZC3H7B, KDSR, SF3B2, MMS22L, FSCN3,
SAMD4B, AQR, GNG12, MYO9A, FZD6, SF3B1, NHLRC4, OR2AG1, GOLGA6A, NREP, BCLAF3, PKD1L2, WDR90, SLC30A5, PLA2G15, CEP89, SESN1, PTPRS, GSG1L, SNRNP35, VRK2, ACLY, GTF2E2, SPACA6, CTTNBP2NL,
LYPLA1, APELA, THAP2, BCL9, NFKBIB, BBX, SLC5A10, COL4A4, CNOT1, CEP85L, WDR4, RASGEF1B, MYG1, DTNA, DPF2, NUDT6, PAM, PSMD4, TLE5, MAZ, SLC39A9, TENT4A, SLC7A6OS, MMUT, SLCO2A1

Decreased expression (125):
COBLL1, UBE2D1, PSPC1, LRRC55, SUPT20H, NPNT, KCNMB3, VAPA, GCKR, PARP10, RDH16, AQP4, GALNT12, INSL3, NELFA, MICALL1, PPHLN1, IFT172, FKBP3, SCYL3, PCCB, RPL3, TRPC5OS, MYO1A, SP6,
TLDC2, FXYD3, GCSAM, TMPRSS6, UNC93A, LRRC63, SHE, FGF22, ACTL8, PCDHA6, SNAP25, ERVFRD-1, KLB, NRROS, P2RY8, NPFF, ANGPTL7, TEX38, PSORS1C2, OR14A16, TEX11, CFAP61, ATP6V0D2, GFY, NPPA,
WFDC8, FKRP, MGAT3, SNX33, C1orf116, CDC16, TOMM6, SPARC, PLPPR2, FHIP2A, COPB2, CFAP418, NFIX, KLHDC10, PAFAH1B1, FAM3C, MAP1S, B3GALT6, ATF5, TAF4B, POLR2H, FOXO1, TNFRSF10B, PARP15, THUMPD2,
FSD1, TLCD3B, MOSPD3, NIPAL2, TTC39A, CCNB1, CORO2B, ELAPOR1, BRD9, SERPINF2, IDH3A, RXYLT1, LIAT1, ATP1A2, PMP22, PKD2, MKX, CYGB, XPO5, SYNGR2, CNOT8, HINT2, RNF20, DYNLL1, PSMA4,
EIF3I, AKAP3, SMIM47, PSMD12, FBXO11, FMN1, PACRGL, TAC4, UBTD1, ASB8, FDFT1, MED20, COMTD1, YJU2B, BLZF1, SPN, ABCB6, SCPEP1, AAMP, MCTS1, RAB13, PPP1CA, TEX2, RAB1A, LINC02762

Set: DPP7
dipeptidyl-peptidase 7. The protein encoded by this gene is a post-proline cleaving aminopeptidase expressed in quiescent lymphocytes. The resting lymphocytes are maintained through suppression of apoptosis, a state which is disrupted by inhibition of this novel serine protease. The enzyme has strong sequence homology with prolylcarboxypeptidase and is active at both acidic and neutral pH. [provided by RefSeq, Jul 2008] (NCBI Entrez Gene Database, 29952)
